CRCGN012_HEPG2_24H:G12
Homo sapiens, Harmonizome dataset Carcinogenome Chemical Perturbation Carcinogenicity Signatures

2-[(1,1,2,2-tetrachloroethyl)sulfanyl]-3a,4,7,7a-tetrahydro-1h-isoindole-1,3(2h)-dione 1.26 um perturbation at 24 h in HEPG2 (Carcinogenome)

Set type: small molecule perturbation
Association: gene-small molecule perturbation associations by differential expression of gene following small molecule perturbation
Measurement: gene expression by L1000 assay

Increased expression (46):
ABCC5, NUDT9, CIAO3, P4HTM, E2F2, CCL2, TIAM1, EVL, LCN2, CSK, INPP4B, CDC45, RPL39L, ANO1, UBQLN2, DYNLT3, NOTCH1, PFKL, SNAP25, PPARG, MELK, LPAR2, KCNK1, ABHD6, EPHB2,
VGLL4, GPX2, TMEM106C, TM4SF4, DUX4, WDTC1, TBL3, F13A1, SDK2, CASP10, GC, AAAS, ADGRB1, PIH1D1, RRP7A, SNRPN, WDR4, HKDC1, SIGLEC15, LAS1L, SSTR1

Decreased expression (32):
- IARS2 (isoleucyl-tRNA synthetase 2, mitochondrial)
- SLC7A5 (solute carrier family 7 member 5)
- PCNA (proliferating cell nuclear antigen)
- GNAS (GNAS complex locus)
- CCNB2 (cyclin B2)
- TP53BP2 (tumor protein p53 binding protein 2)
- CASP7 (caspase 7)
- DNAJB6 (DnaJ heat shock protein family (Hsp40) member B6)
- CNDP2 (carnosine dipeptidase 2)
- ZDHHC6 (zDHHC palmitoyltransferase 6)
- LDHD (lactate dehydrogenase D)
- HERPUD1 (homocysteine inducible ER protein with ubiquitin like domain 1)
- ADI1 (acireductone dioxygenase 1)
- ARID5B (AT-rich interaction domain 5B)
- PPP2R3C (protein phosphatase 2 regulatory subunit B''gamma)
- ABL1 (ABL proto-oncogene 1, non-receptor tyrosine kinase)
- PDHX (pyruvate dehydrogenase complex component X)
- SIRT1 (sirtuin 1)
- FBXL12 (F-box and leucine rich repeat protein 12)
- PKIG (cAMP-dependent protein kinase inhibitor gamma)
- YME1L1 (YME1 like 1 ATPase)
- NR2F6 (nuclear receptor subfamily 2 group F member 6)
- WDR26 (WD repeat domain 26)
- PSMA1 (proteasome 20S subunit alpha 1)
- IPO13 (importin 13)
- NT5DC2 (5'-nucleotidase domain containing 2)
- NVL (nuclear VCP like)
- TDP2 (tyrosyl-DNA phosphodiesterase 2)
- EIF5 (eukaryotic translation initiation factor 5)
- LSM5 (LSM5 homolog, U6 small nuclear RNA and mRNA degradation associated)
- ZSCAN26 (zinc finger and SCAN domain containing 26)
- ALDH7A1 (aldehyde dehydrogenase 7 family member A1)
